# CPD001 MCF7 6H-tremorine dihydrochloride-10.0

Organism: Homo sapiens
Source: Enrichr library LINCS L1000 Chem Pert
Set type: genes differentially expressed after treatment with a drug or compound
Resource: https://clue.io/

Up-regulated or higher (52):
- ACTN4 (actinin alpha 4)
- AKTIP (AKT interacting protein)
- AP3S2 (adaptor related protein complex 3 subunit sigma 2)
- ARFRP1 (ARF related protein 1)
- ARHGAP32 (Rho GTPase activating protein 32)
- ASMT (acetylserotonin O-methyltransferase)
- ASS1 (argininosuccinate synthase 1)
- ATP6V0E1 (ATPase H+ transporting V0 subunit e1)
- ATP6V1E1 (ATPase H+ transporting V1 subunit E1)
- BABAM2 (BRISC and BRCA1 A complex member 2)
- BBS4 (Bardet-Biedl syndrome 4)
- BMP8A (bone morphogenetic protein 8a)
- BRAP (BRCA1 associated protein)
- CALY (calcyon neuron specific vesicular protein)
- CAP2 (cyclase associated actin cytoskeleton regulatory protein 2)
- CASP10 (caspase 10)
- CD1B (CD1b molecule)
- CD33 (CD33 molecule)
- CPS1 (carbamoyl-phosphate synthase 1)
- CPS1-IT1 (CPS1 intronic transcript 1)
- CTSV (cathepsin V)
- DKK3 (dickkopf Wnt signaling pathway inhibitor 3)
- DLEC1 (DLEC1 cilia and flagella associated protein)
- DNAJA3 (DnaJ heat shock protein family (Hsp40) member A3)
- EAF2 (ELL associated factor 2)
- ELOC (elongin C)
- EPB41L1 (erythrocyte membrane protein band 4.1 like 1)
- EVA1B (eva-1 homolog B)
- FOS (Fos proto-oncogene, AP-1 transcription factor subunit)
- FZD1 (frizzled class receptor 1)
- GAL (galanin and GMAP prepropeptide)
- GORASP2 (golgi reassembly stacking protein 2)
- IFNA2 (interferon alpha 2)
- IGFBP1 (insulin like growth factor binding protein 1)
- KHDRBS1 (KH RNA binding domain containing, signal transduction associated 1)
- KLK13 (kallikrein related peptidase 13)
- LAMA4 (laminin subunit alpha 4)
- PIK3R4 (phosphoinositide-3-kinase regulatory subunit 4)
- PIN1P1 (peptidylprolyl cis/trans isomerase, NIMA-interacting 1 pseudogene 1)
- PLEKHJ1 (pleckstrin homology domain containing J1)
- REX1BD (required for excision 1-B domain containing)
- SPP1 (secreted phosphoprotein 1)
- SRCAP (Snf2 related CREBBP activator protein)
- TIMELESS (timeless circadian regulator)
- TM9SF3 (transmembrane 9 superfamily member 3)
- TMCO1 (transmembrane and coiled-coil domains 1)
- TOR1A (torsin family 1 member A)
- WFS1 (wolframin ER transmembrane glycoprotein)
- WIPI1 (WD repeat domain, phosphoinositide interacting 1)
- ZNHIT2 (zinc finger HIT-type containing 2)
- ZSCAN12 (zinc finger and SCAN domain containing 12)
- ZYX (zyxin)

Down-regulated or lower (51):
- AKAP13 (A-kinase anchoring protein 13)
- ALDH9A1 (aldehyde dehydrogenase 9 family member A1)
- ALDOA (aldolase, fructose-bisphosphate A)
- ALPG (alkaline phosphatase, germ cell)
- API5 (apoptosis inhibitor 5)
- ASB4 (ankyrin repeat and SOCS box containing 4)
- CAPG (capping actin protein, gelsolin like)
- CCKBR (cholecystokinin B receptor)
- CD44 (CD44 molecule (IN blood group))
- CDKN1A (cyclin dependent kinase inhibitor 1A)
- CDV3 (CDV3 homolog)
- CLEC1B (C-type lectin domain family 1 member B)
- CLU (clusterin)
- CTNNAL1 (catenin alpha like 1)
- DUSP21 (dual specificity phosphatase 21)
- ENDOU (endonuclease, poly(U) specific)
- G6PC2 (glucose-6-phosphatase catalytic subunit 2)
- HMBS (hydroxymethylbilane synthase)
- HTR5A (5-hydroxytryptamine receptor 5A)
- HUS1 (HUS1 checkpoint clamp component)
- INTS9 (integrator complex subunit 9)
- ITGB2 (integrin subunit beta 2)
- JAK2 (Janus kinase 2)
- LDLRAP1 (low density lipoprotein receptor adaptor protein 1)
- MTMR4 (myotubularin related protein 4)
- NOX4 (NADPH oxidase 4)
- NPEPL1 (aminopeptidase like 1)
- OR10J1 (olfactory receptor family 10 subfamily J member 1)
- PDGFRL (platelet derived growth factor receptor like)
- PKLR (pyruvate kinase L/R)
- PRKD3 (protein kinase D3)
- RAMP2 (receptor activity modifying protein 2)
- REEP4 (receptor accessory protein 4)
- RGS10 (regulator of G protein signaling 10)
- RPAIN (RPA interacting protein)
- SASH3 (SAM and SH3 domain containing 3)
- SLC25A13 (solute carrier family 25 member 13)
- SMPD1 (sphingomyelin phosphodiesterase 1)
- SNX11 (sorting nexin 11)
- STK38 (serine/threonine kinase 38)
- SULT1A1 (sulfotransferase family 1A member 1)
- SYDE1 (synapse defective Rho GTPase activating protein 1)
- TCF20 (transcription factor 20)
- TLR5 (toll like receptor 5)
- TXNRD1 (thioredoxin reductase 1)
- TXNRD2 (thioredoxin reductase 2)
- UBR7 (ubiquitin protein ligase E3 component n-recognin 7)
- ZNF174 (zinc finger protein 174)
- ZNF821 (zinc finger protein 821)
- ZNF83 (zinc finger protein 83)
- ZNF862 (zinc finger protein 862)
